Organism: Homo sapiens
Source: Harmonizome dataset LINCS L1000 CMAP Chemical Perturbation Consensus Signatures
Set type: small molecule perturbation
Association: gene-small molecule associations by differential expression of gene following small molecule perturbation
Measurement: gene expression by L1000 assay

Increased expression (212):
CYP2D7, TNK2, CHST1, GLS2, SEC62, TCF20, FETUB, INHBA, LRRC8D, MICAL2, SLC22A1, API5, PON3, PRND, PLXNB2, VTCN1, CYP2C19, ZBTB18, EFCAB14, NFIC, CBS, PON1, SLC38A1, GSTZ1, SLCO1B3,
ZNF281, CYP4F3, AMPD2, KCND3, HABP2, PPP1R10, AMIGO2, ZDHHC8BP, ALCAM, INHBB, HAO1, SIM2, LIMK2, KLK10, BRD4, PILRB, RGP1, TMPRSS4, PIK3R5, APCS, APOF, CYP4F11, F9, BAZ2A, ZGPAT,
ITGA5, SLCO3A1, FOSL2, PRKACA, IKBKB, ZNF395, BGN, CEP170B, AKR1C4, PCSK6, MEGF6, MAP3K9, SEC14L1, ARHGEF10L, NR1I3, CAMSAP2, ADAM8, CAMTA2, GABBR1, SLC10A1, PLEKHA6, BRD7, PTPRR, SIN3B, FCHO1,
GRB14, ATP11B, F11, TPRA1, RUSC2, HK3, SHMT2, F2, CYP1A2, AGRN, LRRFIP1, TKFC, ATP2B2, ITIH1, GNMT, CACNG4, LPA, ITIH4, MOK, PTPN13, RPP38, SLC35E2B, PES1, SLC25A22, LAMA5,
FBXL6, NRG1, PID1, CNTNAP1, NBPF10, C8A, KRT81, KCNB1, MICAL3, MORC2, SYBU, ZNF3, FBXO41, MYRF, GABRA5, C5, COL7A1, PPP1CB, CYP4B1, AGXT, DGKA, CELSR1, NOAZFP, PHLDA1, FBXW7,
PKM, BCHE, TANC2, CDH13, ARTN, ENGASE, GPSM2, TM4SF4, ERBB3, LECT2, SLITRK2, CPSF7, ARID1A, PKD1P1, REC8, HNRNPH3, PTK2B, KATNIP, ANO1, ELOVL5, F12, FPR2, SERPINF2, AFM, SLC43A3,
ACD, SLC36A1, GADD45A, TRIB3, SCARB1, COL10A1, TFR2, PXN, CARD10, LILRB2, USP25, ERBB4, STC2, SERINC5, KIF26B, CACNA1D, C8B, VTN, MAMLD1, CDK5RAP3, SLCO1B1, HSF1, SPRED2, SNX27, FGB,
PDE4A, NUDC, ZMYND8, GGA1, PER2, ROCK1, CPN1, PEX5L, ZNF654, FASN, KRT8, CALB1, CBX5, ATRNL1, DAPP1, B4GALT2, TBC1D8, RGCC, PPIF, PACS1, C22orf46P, KLKB1, FHOD3, FRY, MYO9B,
RFPL3, SQOR, RPL39L, ACTN4, PRPF8, DEPDC5, AKR1D1, RRAD, INTS1, HNRNPH1, THY1, SMTN

Decreased expression (183):
CDKAL1, SPATS2, RPP30, SLC35A3, CHEK2, POP5, GLMN, NDUFB11, APOE, MGAT4A, GPX3, DSN1, DIABLO, LAGE3, PPIH, BDH2, PDPN, TPK1, NPHS1, ANO10, NRAS, MYCT1, C1orf54, CCNJ, SPX,
EFEMP1, S1PR2, CCDC59, CHEK1, MEOX2, DARS2, ECI2, PRPS1, GATC, SLC22A6, NDUFA3, CGA, MAPRE1, MPV17, PAQR3, DBR1, EMC3, CPE, TMEM267, NPC2, PLTP, SNRPD2, BIRC5, SERPINB6, ABHD5,
NDUFB1, SNCAIP, APOO, TCTN3, HMGN3, ARL2, RIN2, TBC1D22B, GTPBP8, PPP2R3C, EBF2, DNA2, TMEM242, TEFM, MRPL42, SDF2, ARL5A, CYBA, PRKAG1, TRAPPC2L, ATRAID, TBCE, CCDC6, CHUK, FIRRM,
POLB, ERCC8, FYN, QTMAN, COX5B, SGCB, H2BC3, SPC25, ATP6V0A2, TMEM106C, LAMA1, IFT52, HOXA5, WDR48, BAG4, ATP5MF, CRY1, AURKC, SERPINB4, NR2C1, FTL, SNX6, GALNT12, GPN1, KAZALD1,
SNRNP25, TIPIN, GPR32, ARMC8, SNRNP40, COX7A2, NDN, CRYAB, SELE, RWDD1, GINS2, ASMT, ACAT1, HBQ1, CHRNA9, GPN3, BMI1, MGST3, GLRX5, CKS2, UROS, YIPF1, UTP20, RXYLT1, UBE2M,
RIT1, ACP5, NDUFB7, ZMYM6, MYL9, C12orf43, PALS1, NDUFA2, CSRP2, LIM2, SALL1, OTULINL, PXMP2, UGCG, IL6ST, ISCU, SNX4, TRAPPC4, NDUFA1, AMD1, PPA2, RBBP7, RPS14P3, LSM2, MS4A6A,
KIF18A, IKZF4, CLCN5, MYOD1, INHA, PRIM1, OSGEPL1, IMPA1, TMCO1, ZFHX2, CTSK, SPRING1, MKRN2, NCAPG, BNIP1, WDR25, MDK, MAP2K6, SPATA6, CD160, HPGDS, CXCL14, HEXB, MINDY1, E2F6,
IL33, CTSC, CYP7B1, SEM1, DNAJC8, RAD51AP1, UBE2NL, FNDC4

Set: BRD-K71615409
